Organism: Homo sapiens
Source: Enrichr library LINCS L1000 Chem Pert
Set type: genes differentially expressed after treatment with a drug or compound
Resource: https://clue.io/

Up-regulated or higher (133):
- ABHD2 (abhydrolase domain containing 2, acylglycerol lipase)
- ABL1 (ABL proto-oncogene 1, non-receptor tyrosine kinase)
- ACAN (aggrecan)
- ACAP1 (ArfGAP with coiled-coil, ankyrin repeat and PH domains 1)
- ACHE (acetylcholinesterase (Yt blood group))
- ADA (adenosine deaminase)
- ADD3 (adducin 3)
- ADH5 (alcohol dehydrogenase 5 (class III), chi polypeptide)
- AGFG1 (ArfGAP with FG repeats 1)
- AGPAT5 (1-acylglycerol-3-phosphate O-acyltransferase 5)
- AGRN (agrin)
- AKT3 (AKT serine/threonine kinase 3)
- ALPG (alkaline phosphatase, germ cell)
- AMOT (angiomotin)
- APAF1 (apoptotic peptidase activating factor 1)
- ARHGAP25 (Rho GTPase activating protein 25)
- ARID1A (AT-rich interaction domain 1A)
- ARID3B (AT-rich interaction domain 3B)
- ARIH1 (ariadne RBR E3 ubiquitin protein ligase 1)
- ARL4C (ARF like GTPase 4C)
- ARSD (arylsulfatase D)
- ASIC2 (acid sensing ion channel subunit 2)
- ASMT (acetylserotonin O-methyltransferase)
- ASPN (asporin)
- BRD3OS (BRD3 opposite strand)
- BRD4 (bromodomain containing 4)
- BSPRY (B-box and SPRY domain containing)
- C5 (complement C5)
- CALM3 (calmodulin 3)
- CAMK2B (calcium/calmodulin dependent protein kinase II beta)
- CAPN1 (calpain 1)
- CAPZB (capping actin protein of muscle Z-line subunit beta)
- CASP10 (caspase 10)
- CASP6 (caspase 6)
- CCDC144A (coiled-coil domain containing 144A)
- CCL25 (C-C motif chemokine ligand 25)
- CCR1 (C-C motif chemokine receptor 1)
- CDC14A (cell division cycle 14A)
- CENPC (centromere protein C)
- CHD5 (chromodomain helicase DNA binding protein 5)
- CHRM3 (cholinergic receptor muscarinic 3)
- CLCNKB (chloride voltage-gated channel Kb)
- CLPP (caseinolytic mitochondrial matrix peptidase proteolytic subunit)
- CMC2 (C-X9-C motif containing 2)
- CNTN1 (contactin 1)
- COCH (cochlin)
- CORIN (corin, serine peptidase)
- CORO1A (coronin 1A)
- CPM (carboxypeptidase M)
- CPS1-IT1 (CPS1 intronic transcript 1)
- CRISP1 (cysteine rich secretory protein 1)
- CRYZ (crystallin zeta)
- CST8 (cystatin 8)
- CUL5 (cullin 5)
- CXCR3 (C-X-C motif chemokine receptor 3)
- CYP2A6 (cytochrome P450 family 2 subfamily A member 6)
- CYP46A1 (cytochrome P450 family 46 subfamily A member 1)
- CYP51A1 (cytochrome P450 family 51 subfamily A member 1)
- DDR2 (discoidin domain receptor tyrosine kinase 2)
- DENR (density regulated re-initiation and release factor)
- DHRS7 (dehydrogenase/reductase 7)
- DICER1 (dicer 1, ribonuclease III)
- DKFZP434A062 (uncharacterized LOC26102)
- DLGAP1 (DLG associated protein 1)
- DMTF1 (cyclin D binding myb like transcription factor 1)
- DRICH1 (aspartate rich 1)
- DSG2 (desmoglein 2)
- DST (dystonin)
- DVL1 (dishevelled segment polarity protein 1)
- ELAC2 (elaC ribonuclease Z 2)
- EML3 (EMAP like 3)
- ENSA (endosulfine alpha)
- ENTREP3 (endosomal transmembrane epsin interactor 3)
- EP400 (E1A binding protein p400)
- EPN2 (epsin 2)
- EPOR (erythropoietin receptor)
- FASTKD1 (FASTK mitochondrial RNA regulator 1)
- FHL2 (four and a half LIM domains 2)
- FMO5 (flavin containing dimethylaniline monoxygenase 5)
- FNBP1 (formin binding protein 1)
- FOXJ2 (forkhead box J2)
- GAPDH (glyceraldehyde-3-phosphate dehydrogenase)
- GGCX (gamma-glutamyl carboxylase)
- GHITM (growth hormone inducible transmembrane protein)
- GOSR1 (golgi SNAP receptor complex member 1)
- GPX3 (glutathione peroxidase 3)
- GRIK1 (glutamate ionotropic receptor kainate type subunit 1)
- GSDME (gasdermin E)
- GTF2F1 (general transcription factor IIF subunit 1)
- GYG2 (glycogenin 2)
- HFE (homeostatic iron regulator)
- HSP90B1 (heat shock protein 90 beta family member 1)
- HSPB1 (heat shock protein family B (small) member 1)
- HSPH1 (heat shock protein family H (Hsp110) member 1)
- IGFBP1 (insulin like growth factor binding protein 1)
- IGHM (immunoglobulin heavy constant mu)
- IL17RC (interleukin 17 receptor C)
- JPT2 (Jupiter microtubule associated homolog 2)
- KIF15 (kinesin family member 15)
- KNG1 (kininogen 1)
- LOXL1 (lysyl oxidase like 1)
- MAP2K5 (mitogen-activated protein kinase kinase 5)
- MARS1 (methionyl-tRNA synthetase 1)
- MELK (maternal embryonic leucine zipper kinase)
- NAXD (NAD(P)HX dehydratase)
- NIPSNAP1 (nipsnap homolog 1)
- NPEPL1 (aminopeptidase like 1)
- NREP (neuronal regeneration related protein)
- NUCB1 (nucleobindin 1)
- PGRMC1 (progesterone receptor membrane component 1)
- PHGDH (phosphoglycerate dehydrogenase)
- PKLR (pyruvate kinase L/R)
- PKP3 (plakophilin 3)
- POLE2 (DNA polymerase epsilon 2, accessory subunit)
- POP4 (POP4 ribonuclease P/MRP subunit)
- POU3F2 (POU class 3 homeobox 2)
- PPAT (phosphoribosyl pyrophosphate amidotransferase)
- PPIG (peptidylprolyl isomerase G)
- PPIL2 (peptidylprolyl isomerase like 2)
- PROM1 (prominin 1)
- RASGRF1 (Ras protein specific guanine nucleotide releasing factor 1)
- RBPMS (RNA binding protein, mRNA processing factor)
- RETREG2 (reticulophagy regulator family member 2)
- RITA1 (RBPJ interacting and tubulin associated 1)
- RPA2 (replication protein A2)
- RPN1 (ribophorin I)
- RTN3 (reticulon 3)
- SLC14A2 (solute carrier family 14 member 2)
- SLC38A6 (solute carrier family 38 member 6)
- SOX11 (SRY-box transcription factor 11)
- STIMATE (STIM activating enhancer)
- UBE2L6 (ubiquitin conjugating enzyme E2 L6)
- ZNF586 (zinc finger protein 586)

Down-regulated or lower (125):
AAGAB, ABCC3, ABCD3, ACTA1, ADAM20, ADAR, ADGRE3, AKAP9, AKT1, ALCAM, ANK2, ANO10, APBB2, APMAP, ARAP3, ARHGAP32, ARHGAP33, ARL1, ASAP2, ASS1, ASTN1, ATF1, ATP6V1D, ATRN, BAHCC1,
BBS4, BCL6, BMP3, BNC2, C14orf93, C7, CADM4, CALD1, CARD10, CARMIL1, CCNB2, CD164, CDC14B, CDC42EP3, CDK10, CDK2, CDK2AP1, CDKN2D, CEP76, CEP97, CHN2, CHRNA4, COLEC11, COX5B, CPD,
CPNE6, CSF2RA, CXCR5, CYB561D2, CYP2C9, CYP51A1, DNAJC9, DNASE1L1, EBLN2, EIF4EBP1, EIF5A, EIF5B, EPB41L2, ETNK1, EXOG, FLJ11292, FOLH1, FOXG1, GABRG2, GADD45B, GJB3, GPR65, GRN, GUCY1A2, GUCY1B1,
GUCY1B2, H2AC4, H2AC6, HBB, HEBP1, HLA-DRA, HNRNPH3, HS3ST3A1, IKBKE, IRF1, KCNA2, KIAA0509, KIAA0753, LHX2, MBTPS1, MISP, MLLT10, NPRL2, NR1H2, NRAS, NRF1, NT5DC2, NUBP2, OGT, OPCML,
OR2W1, PAFAH1B1, PAFAH1B3, PROS1, PRPF18, PSMG1, PTPRC, RAB27A, RAB3GAP2, RPS5, RUVBL1, SACK1E, SCRN1, SH3BP5, SLC17A7, SYTL2, TGFBR2, TLE1, TLN1, TM9SF1, TMEM230, TNFRSF21, TRAM2, TRIB1, USP22

Gene list: CPC007 PC3 24H-geldanamycin-10.0
